Organism: Mus musculus
Source: Enrichr library Drug Perturbations from GEO
Set type: genes differentially expressed after treatment with a drug or compound
Resource: http://www.ncbi.nlm.nih.gov/geo/

Up-regulated or higher (411):
Cyp51, Gbp2, Kiz, Cenpf, Mkrn1-ps1, Iapp, Rad51c, Ly6e, Bora, Nedd4, Arhgap11a, Stmn1, Sh2d1b2, Fbxo48, Snora20, Tube1, Neil3, Prr11, Incenp, Cit, Tacc3, Terf1, Ppbp, Kif23, Nsg1,
Tnn, Cenph, Tceal6, Ncapg, Brinp3, Ifi203, Eml1, Top2a, Sncg, Cxcl5, Kif22, Vaultrc5, Mir186, Snord68, Crip1, Abi3bp, Efcab11, Xdh, Medag, Cntln, AI593442, Snora19, Or2av9, Adamts1, Dio2,
Shcbp1, Scn2a, Il13ra1, Plk4, Bub1, Mki67, Lrp8, Tmem100, Ncaph, Vegfd, Gprasp2, Magec2, Arsj, Arhgap32, Setd3, Nek2, Enpp3, Rad54l, AW551984, Zfp960, Tbc1d2b, Ccnf, Mgst2, Slc43a3, Cenpq,
Ndc1, Acot4, Krr1, Stil, Ifitm1, Snord73b, Ncapg2, Msh2, Ska1, Tyw2, Il1r1, Sgo1, Ncapd2, Rad51b, Lig1, Acat2, Dtl, U90926, Rab3il1, Irf1, Ifit3, Cyp7b1, Wdhd1, Hopx, Mad2l1,
Sbspon, Qtman, Krtap9-22, Kcnj14, H1f5, Tgfbr3, Hells, Ccp110, C2cd5, Alg6, Evi2a, Cldn1, Prim2, Ifi202b, Mtmr12, Cenpk, Tspan11, C1s1, Naprt, Igsf10, Ccnb2, Ldoc1, Ttk, Dlgap5, Ackr1,
Cldn34c1, Spon2, Aqp1, Apod, Fignl1, Mir380, Rtp4, Steap3, Calml3, Zfp709, Lrrc17, Dnm1, Pde3b, Gins1, Oasl2, Zdhhc15, Gm3579, Penk, Sack1d, Rpa3, Mcm3, Ly6a, Ckap2l, Hpgd, Zfp563,
Fanci, Pole2, Rfc4, Zfp763, Cdca5, Timm21, Crispld1, Chek1, Fancm, Pdp1, Neto2, Herc6, Mirlet7a-2, Pimreg, 4930555K19Rik, Rpia, Epb41l4a, Mgst1, Acat3, Rdh11, Mis18bp1, Melk, Mir411, Gbp7, Cdc25c,
Col3a1, Zfp934, Pms2, Msmo1, Met, Hgf, Pcbd1, Gas2l3, Hat1, Mme, Fbxo5, Haus6, Vwa5a, Trim12c, Clec2d, Olfml2b, Ift56, Cdc25b, Tmem60, Gpr33, Gbp3, Ednra, Bub1b, Trgv4, Ly6c1, Kif20b,
Smarca1, AF357341, H4c6, Lipo1, Plac8, Etaa1, Ogn, Mcm5, Angpt1, Gpsm2, Cks2, Fus, Erap1, Kbtbd3, Cenpn, Spc25, Cdk1, Scyl3, Spag5, Gstm1, Or4k15b, Serpinb9, B3gnt9, Gdap10, Suv39h2,
Or8g30, Cdc7, Ifit3b, Snord61, Zfp931, Adam5, Cfap69, Lss, Pbk, Atad5, Hmgb2, Serpinb1a, As3mt, Zfp101, Pcca, Snora34, Anp32e, Itgb8, Kif2c, Eri2, Or5b21, Tomm5, Anpep, Lsm3, Papss1,
Iigp1c, Insig1, Prl2c3, Psd3, Skida1, Depdc1a, Depdc1b, Gpcpd1, Rad54b, Nipsnap3b, Hmgb3, Cdca3, Zfp935, 9830004L10Rik, Espl1, Cenpi, Prim1, Prc1, Or4b1, H2ac15, Zfp952, Tk1, Macir, Cdkn3, Plac1,
BC028528, Parp14, Mirlet7f-1, Grik2, Tpx2, Rny1, Cep55, Ccna2, Cyp39a1, Lsm6, Sfrp4, Anln, Dhrs7, Idi1, Pcsk1n, E2f8, Erlin1, Scd1, Casp12, 6430706D22Rik, Vmn2r26, Mir15b, D17H6S56E-5, Rbmx, Rtl3,
Hmgcs1, Cip2a, Cdca8, Plk1, Kntc1, Nuf2, 2700099C18Rik, Mlh1, Cenpp, Cdc20, Taf5, Mcm6, Aldh1l1, H2bc13, Cd34, Pi15, Smc2, Gcnt1, Sgo2a, Cenpe, Kif14, Macroh2a2, Tnfaip8l1, Slc27a3, Cnot6,
Arhgap18, Atp5if1, Lum, Ska3, Neurod6, Exo1, Mlkl, Fdft1, Idh1, Tpst1, Trmt11, Nsdhl, Aspn, Polh, Mir103-2, Pnet-ps, G2e3, Racgap1, Matn2, Il1rl2, Pclaf, Irgm2, Knl1, Mis18a, Zfp229,
Camkmt, Cenpa, Aspm, Ect2, Knstrn, Nusap1, Bicc1, Pola1, Ube2l6, Kif11, Rarres1, Rcbtb2, Dcn, H2-Q5, Dhfr, Kif15, Mustn1, Hmmr, Pmch, Lxn, Diaph3, Trip13, Lmo7, Tmem97, Blm,
Acss3, Smc4, Omd, Vmn2r10, H2ac4, 2610034B04Rik, Arrdc3, Pole, Ccnb1, Kif18a, Zfp933, Tmem26, Siah1b, Hyls1, 2210408I21Rik, Cdca2, Xaf1, Arl6ip5, Gen1, Cda, Rbbp8, Mastl, Trmt13, Mcm4, Trim59,
Hp1bp3, Ebf1, Ophn1, Cdkn2c, Iigp1b, Mms22l, Ube2c, Hmgn5, Mybl2, Pttg1

Down-regulated or lower (189):
Aars1, Acot2, Adm2, Adra2a, Agap1, Ajm1, Akap5, Aldh1a2, Aldh1l2, Aloxe3, Ankrd1, Apof, Aqp12, Arhgef2, Asns, Atf3, Atf5, Atp6v0e, Atp9a, B3gnt2, BC049702, BC094916, Bex1, Bnip3, C130074G19Rik,
C1qtnf3, Ca6, Cars1, Ccn2, Ccn4, Ccr1l1, Cd101, Cemip, Ch25h, Chac1, Ciart, Cimap1d, Cpeb1, Crygs, Cth, Cyb5r1, Cyfip2, Cyp2a12, Cyp3a25, Cyp4a12b, Dcaf12l1, Ddit3, Defb20, Dusp1, Dusp4,
Edn1, Egln3, Enho, Enpp5, Eomes, Epcip, Eprs1, Ero1a, Fam222a, Fjx1, Fzd3, Gadd45a, Galnt14, Gars1, Rgs16, Gdpd1, Ghitm, Gjc3, Gltpd2, Gm10536, Gm725, Gm7489, Gpc4, Gpt2, H60b,
Hbegf, Hck, Herc3, Herpud1, Hmox1, Hoxb1, Hs6st3, Hspa2, Hspa9, Iars1, Ier3, Igdcc3, Il11, Inhba, Insm1, Kcnj4, Kdr, Kif1a, Krtap14, Lce1h, Lims2, Lrrc3, Magea5, Mcam, Mcpt8,
Mettl23, Mgll, Mir339, Mir375, Mir670, Mir93, Mrps12, Mt2, Mthfd2, Mtm1, Myom1, Myoz3, Nars1, Nat8, Nat8l, Nlrp10, Npr3, Nr0b1, Nrgn, Nt5c1a, Ntf3, Nupr1, Olfm2, Or10al2, Or10d1b,
Or14j2, Or2b2, Or3a1c, Or4d6, Or5au1, Or6ae1, Or6c8, Or6z6, Orm2, Parm1, Pck2, Phgdh, Plk2, Pmaip1, Pmepa1, Pop1, Ppy, Pramel4, Psat1, Lars1, Pycr1, Rab3ip, Rcan1, Rdh16, Rgs4,
Rnd1, Rnf113a1, Rnf128, Rnf223, Saraf, Sars1, Sec14l2, Senp8, Serpine1, Sesn2, Sgca, Slc16a3, Slc18a3, Slc60a2-ps1, Slc6a9, Slc7a11, Slc7a1, Slc7a3, Slc7a5, Smoc2, Spdye4b, Stc2, Tex19.1, Tfrc, Timp3, Tmem215,
Tmem239, Tnc, Tnfrsf12a, Tnfsf9, Trib3, Tspan7, Uchl1, Vmn2r93, Whrn, Wnt2b, Xpot, Zfp268, Zfp987

Gene set: vitamin c DB00126 mouse GSE32994 sample 3509
Study: GSE32994
